Organism: Rattus norvegicus
Source: Enrichr library DrugMatrix
Set type: genes differentially expressed in rat or human cells and tissues after a compound
Resource: https://ntp.niehs.nih.gov/drugmatrix/

Up-regulated or higher (320):
Abhd2, Acaa2, Acat1, Acox1, Adamts1, Adprhl1, Adsl, Auh, Aifm1, Akr1a1, Aldh6a1, Amfr, Anapc11, Anp32a, Apoo, Arl2bp, Arl6ip5, Arl8b, Armc10, Atp1b1, Atp5f1a, Atp5f1c, Atp5mc1, Atp5mc3, Atp5po,
Atp6v0b, Atp6v1c1, Babam1, Bag3, Baiap2, Bcas2, Bfar, Bhlhe41, Bpnt1, Bri3, C13h1orf115, C1qb, C1qbp, C1qc, Card19, Ccdc47, Ccl2, Ccl6, Ccn2, Cct2, Cd14, Cd36, Cd53, Cd63, Cdk11bl1,
Cdk19, Cept1, Chpt1, Churc1, Cipc, Cisd1, Ckm, Clic2, Clpp, Clpx, Clu, Commd8, Coprs, Coq10a, Coq7, Cox14, Cox17, Cox6a2, Cox8b, Cryab, Csrp3, Ctnnal1, Ctsf, Cxxc5, Cycs,
Ddc, Ddx27, Decr1, Dgat2, Dnaja2, Dnajb6, Dusp7, Ece1, Echs1, Eef1b2, Eef1g, Ehd1, Eif3g, Eif3h, Eif4ebp1, Eif5, Emc3, Emc6, Ephx1, Erlec1, Etfb, Ets2, Fam111a, Fam162a, Fcgrt,
Fech, Fgl2, Fhl1, Fkbp5, Fmc1, Fundc1, Gadd45a, Gatad2b, Gbe1, Gda, Glul, Got2, Gpc1, Gpcpd1, Gpihbp1, Gtf2h5, Hddc3, Herpud1, Hibadh, Hmga2, Hmgn1, Hprt1, Hsbp1, Hspb6, Hspb7,
Hspb8, Htra3, Id3, Ifrd1, Igfbp6, Ip6k1, Itgb1, Itm2c, Ivns1abp, Kansl2, Kcnj8, Klc1, Klhl41, Kmt5c, Lamp1, Lamtor2, Ldaf1, Ldhb, Lgals3, Lmcd1, Lmod2, LOC120101643, Lrg1, Lsm14a, Lypla2,
Lyz2, Map2k1, Mdh1, Med1, Mfge8, Mgp, Micos10, Mif, Mmrn2, Mpc1, Mrfap1, Mrpl28, Mrpl32, Mrpl41, Mrpl42, Mrpl43, Mrpl53, Mrpl54, Mrps12, Mrps35, Mybpc3, Myl3, Mypn, Napa, Ndufa3,
Ndufa5, Ndufaf8, Ndufb11, Ndufb7, Ndufs2, Ndufs6, Nfe2l2, Nnt, Nop10, Npm1, Nr0b2, Nr1d2, Optn, Palm2akap2, Park7, Pcbp1, Pde4dip, Pdk4, Pdp1, Pdrg1, Pecr, Penk, Perp, Pgap6, Phb2,
Pkig, Pla2g4a, Plaat3, Plac8, Plbd1, Pln, Pmpca, Pnpla2, Podxl, Pofut2, Pola2, Ppfibp1, Ppm1b, Ppp1ca, Ppp2ca, Ppp2cb, Prkag1, Prkar1a, Prodh1, Psenen, Psma1, Psmb4, Psmc5, Psmd2, Ptgr1,
Ptp4a3, Ptpn11, Pxmp2, Rab11a, Rab11fip5, Rab28, Rai14, Ramp2, Rapgef5, Rbbp7, Rbm8a, Rexo2, Rgs5, Rhoa, Rnase4, Rock2, Rpl10a, Rpl23, Rpl29, Rpl39, Rps10, Rps11, Rps20, Rps3a, Rps8,
Rpsa, Rraga, RT1-Da, S100a9, Serf2, Serping1, Sesn1, Sf3b2, Sfr1, Slc25a20, Slc25a4, Snrpb, Snw1, Snx33, Sod2, Sorbs1, Stard7, Stat3, Stmp1, Suclg1, Sult1a1, Dst, Sumo3, Tacr1, Tcea3,
Tcp1, Tcp11l2, Thada, Timm17a, Timm8a1, Tle5, Tmed10, Tmem126a, Tmem147, Tmem256, Tmem50b, Tmod1, Tmt1a, Tnfrsf12a, Tnni3, Tomm20, Tpt1, Trim72, Trnt1, Tsc22d3, Tsen34, Ttc7b, Txnip, Tyrobp, Uba2,
Ube2b, Ube2g1, Ugp2, Uqcc2, Uqcrh, Use1, Usp2, Vamp5, Vdac2, Vdac3, Vps25, Wbp2, Wdr83os, Xirp1, Ybx1, Ybx3, Ypel3, Ywhag, Zfand6, Zfp36l1

Down-regulated or lower (280):
Dstn, Plat, Tln1, Ppp1cb, Cdc5l, Tmem38a, Kdelr2, Sptbn1, Sgcb, Nlgn2, Akt2, Eef2, Tmem14c, Immt, Ltbp4, Lrpprc, Smad5, Fblim1, Wdr1, Pgk1, Lamb2, Vim, Selenow, Postn, Akr1b1,
Furin, Dhrs7c, Tcf4, Popdc2, Atp5f1d, Ndufb8, Prp2, Jup, Strn4, Eif5b-ps1, Ldb3, Arap1, Ints14, Dusp3, Tfrc, Nek7, Tfam, Ndufb5, Hopx, Plpp3, Dkk3, Hrc, Ldhal1, Smtn, Dennd2b,
Pabir1, Wsb2, Mtus1, Gpn1, Ppif, Coq3, Atp5mc2, Hspa5, Gfm1, Plpp7, Spag9, Pkdcc, Timm10, Sdhd, Bmal1, Ctdsp1, Hacd1, Myadm, Ccdc141, Flna, Pgam1, Raly, Ctbp1, Dnajc15, Lrrc4b,
Ucp1, Trim63, Zeb1, Doc2g, Col4a5, Plcg1, Macrod1, Lix1l, Atp5pb, Sdcbp, Pdia3, Rpl10, Kcnk3, Plekhf1, Col6a1, Ubr5, Vegfa, Calm2, Snrnp27, Tppp3, Acta1, Ndufs7, Glod5, Cidea, St6galnac2,
Sorbs2, Pcsk6, Samm50, Smpd1, Hltf, Bckdhb, Pum2, Slc38a2, Cpt1b, Akt1, Kgd4, Sln, Armcx3, Ccni, Snapin, Sert1, Hnrnpm, Myh9, Klc2, Strip1, Uqcrc2, Egln1, Gask1b, Hhatl, Gclm,
Irf7, Tmem134, Nap1l4, Cbx6, Slc4a1ap, Col4a1, Tuba1b, Hadh, Actn2, Ppp2r5c, Spop, Slain2, Sparc, Ndufv2, Eln, Dlc1, Cops9, Inpp5a, Cggbp1, Xpo7, Plxnd1, Ndrg4, Dot1l, Cox7b, Rxrg,
Ciapin1, Ndufb10, Ppp2r1b, Casq1, Depp1, Igfbp3, Fyco1, Alas1, Tns1, Camk1, Rps15, Acadm, Mavs, Nudt18, Tmcc2, Fabp4, Tmem41a, Hspe1, Ifngr1, Marcks, Hcfc1r1, Dnaaf9, Tspan12, Col5a3, Fhl2,
Emc10, Ppp1r14c, Sulf2, Pla2g5, Acadvl, Tsc22d4, Ss18, Slc12a7, Ldha, Ehd4, Tpm1, Dlat, Enpep, Kank1, Pts, Slc25a3, Sh3bgr, Coa5, Mcrip2, Araf, Dnpep, Pitpnb, Banf1, Loxl1, Nid2,
Rps6, Prph, Fth1, Inha, Kcna2, Rbis, Igfbp5, Fbln5, Pkp2, Efnb3, Ucp2, Sccpdh, Casq2, Ccdc80, Phldb1, Ppp1r18, Tob2, Kiaa1191, Cav1, Nexn, Acadl, Dus1l, Alpk3, Lgals3bp, Rpl32,
Tnni3k, Serpinh1, Myh11, Cd74, Hspb3, Cavin2, Mef2a, Timp4, Slc35f5, Spink8, Trak1, Plec, Nedd4, Obscn, Ppp1r3c, Pklr, Copa, Shank3, Ola1, Col5a1, Miga2, Mlip, C20h6orf136, Trim35, Arhgap21,
Hk1, Pnrc1, Slc4a3, Mims1, Nrep, Psme1, Rangrf, Rpl6, Chchd3, Csde1, Wls, Eif4e, Dennd5a, Rack1, Sdhb, Afg3l2, Ywhah, Ibsp, Dyrk2, Pacsin2, Tgm2, Btbd1, Srsf11, Rtl8a, Phpt1,
Gpx3, Poglut3, Zfp142, Gja1, Mmp15

Set: Rolipram-75 mg/kg in CMC-Rat-Heart-3d
